6hr methylene dianiline
Rattus norvegicus, Enrichr library TG GATES 2020

Set type: genes differentially expressed in rat or human cells and tissues after a compound
Resource: https://toxico.nibiohn.go.jp/english/

Genes (1293):
Ltbp4, Rab6a, Pgam5, Pcbp2, Lonp2, Cdk14, Kctd2, Spon2, Dcakd, Trio, Nudt18, Htatip2, Tfcp2, Slc22a23, Bco1, Timm9, Cobll1, Mpdz, S1pr2, EIF3J1, Prkar2a, Rbm15, Rusc2, Litaf, Snap23,
Ampd2, Ppp2r5e, Ccl26, Pvr, Tiparp, Mmp3, Palm2akap2, Rchy1, Stim2, Mettl15, Olfml1, Ddx19b, Pgrmc2, Nrep, Shank2, Asah2, Ppp1r14a, Meis1, Ppp1r12a, Cemip, Asph, Ghitm, Clcn6, Kcnj8, Cdh2,
Lysmd3, Txnrd1, Tceal1, Khnyn, Abhd10, Ctdsp2, Ube2b, Zfhx3, Cyp51, Nacc2, Gnpnat1, Bmp5, Pla2g12a, Stat3, Tnfaip3, Igfbp1, Sorbs1, Plpp2, Hmox1, Kcnk5, Pank1, Ero1b, Tcf7l2, Plekha1, Map2k6,
Bfar, Inpp5b, Hmmr, Ctr9, Zfp846, Trmt61a, Usp54, Gnl3, Rnf141, Osgin1, Ccdc125, Slc35e1, Ints6l, Nxt2, Usp9x, Rbp7, Tnfaip2, Noc2l, Zfp568, Tbx3, Tle2, Dusp19, Tnfrsf21, Lsm10, LOC100909928,
Pkdcc, Adamts7, LOC102552343, Ggct, Tsc22d1, ZNF436, Smco4, Purg, Rgs2, LOC102554796, Emc9, Ctc1, Fads1, Wdr26, Cks2, Hccs, Zc3h7a, Nip7, Pigh, Fam91a1, Tppp, Utp25, Ttc8, Mycbp2, Tril,
Tmem231, Tmem140, RGD1559600, Slc25a29, Lix1l, Slc67a2, Zfhx4, Trim14, Jun, Prkd3, Siva1, Hsd17b2, Tom1l2, Srsf2, Ca14, Smad7, Ncapd2, Pard6b, Fam20c, LOC102546420, Aqp8, Esf1, Dusp5, Mfsd2a, Nqo2,
Ppif, Pias3, Bbs9, Add1, Dph5, Egr1, Lrpprc, Slc3a2, Noct, Maff, Vipr1, Cdk4, Pip4k2b, Tent5c, Hdhd3, Dnaaf9, Trmt6, Nudt16l1, PLAC9A, Extl1, Zranb3, Rhobtb1, Pisd, Cnn3, Ciapin1,
Tjp2, Cebpz, LOC100361067, Serpine1, Acer2, Psd3, Cby1, Rad17, Manba, Btg3, Nr2f2, Atp6ap1l, Id4, Hsph1, Abce1, Sdsl, Neurl4, Grem2, Resf1, Ttpal, Bri3, Hnrnpd, Arhgap26, Timm17a, Tnfrsf12a,
Ppp1r15a, Otud4, S1pr3, Bcar1, Map3k12, Rab33b, Btbd2, Zbtb4, Pth1r, Stk17b, Ube2h, Lrrc8d, Zfp266, Islr, Slc38a2, Capn5, Idh3a, Pacsin3, Cherp, Atf3, Pld1, Dcaf17, Mlc1, Eif2s1, Heatr4,
Spsb3, Mboat1, Kng2, Pcdh18, Kti12, Gsap, Acss2, Btg2, Lhx2, Trim5, Ifi35, Tmtc1, Ptgr1, Naa40, Apex1, Tnfrsf1a, Gnb5, Hnrnpm, Ntng1, Ccar1, Tmem39a, Psmd1, Stxbp6, Gas5, Myo1b,
Mapre3, Ppan, Wdr70, Gdf15, Tars3, Ier3, Cbx2, Lgsn, Prxl2c, Plrg1, Ube2n, Nploc4, Slc6a6, Faxdc2, Sema3d, G0s2, Hao2, Dbt, Rasgef1b, Ctdp1, Acbd4, Actn1, Pdk4, Adra2b, Bloc1s5,
Slc35d2, Cdkl2, Ttc9c, Lrrfip1, Prkra, Rad52, Zmynd8, Il1r1, Robo2, Coq10b, Mrps31, Ptger3, Pdzd8, Imp3, Cc2d2a, Zfand5, Gucy1b2, Thbd, Sptbn2, Aox1, Setmar, Nmnat3, Psmd3, Alkbh2, Smn1,
TGIF2LX1, Rrp12, Rangap1, Mppe1, Naa15, Socs3, Numb, Il10rb, St3gal6, Eva1a, Sars1, Cyth3, Mpi, Lrig1, Ankrd46, Kitlg, Aldh1a3, Thrb, Ramac, Gfra3, Kdm8, C11h21orf91, Rps6ka5, Trim2, Fgfr3,
Psmc6, Chic2, Nmrk1, Msmo1, Rab5if, Plin3, Mtpap, Ltv1, Gadd45a, Mak16, Mid1ip1, Rerg, Smagp, Smarca2, Ccno, Abhd14a, Mmp14, Psmd14, Trim45, Polr1b, Nr0b2, Pnpo, Shkbp1, Hacl1, Nfe2l2,
Dbp, Cinp, Pf4, Lenep, Rffl, Aldh1l1, Mettl8, Nsdhl, Inpp5f, Adamts9, Oaf, Zc3h6, Lpcat3, Pa2g4, C1qtnf7, P2ry14, Stbd1, Ptrh2, Micall1, Dram2, Cxcl11, Arrdc4, Pdp2, Ccl21, Ldaf1,
Plaa, Klf12, Ripk4, Hic1, Ptgis, Fbxo30, Etv6, Bcl3, Lmo4, Paxip1, Cdkn1a, Adgrf5, LOC100912167, Agtr1a, Rpp38, Tm2d3, Psmd12, Net1, Heatr1, Pdcd4, B4galt5, Adamtsl4, Med31, Cisd2, Glyat,
Ppp1r3b, Arih2, Hnf1b, Akr1b15, TRIM34B, Lima1, Timeless, Plpp3, Vnn1, Zfyve1, Azin1, Dock11, Setdb1, Mapkapk2, Pank3, SUPT3, Phldb2, Dnajc5, Cbll1, Efcab7, Foxf1, Dst, Deptor, Tp53inp1, Zfp704,
Adh1c, Commd7, Atg2a, Nfib, Kank2, Prelid3b, Ubr4, Rnmt, Dyrk2, Riok2, Tef, Sltm, Tut4, Hsf2, Hspa1a, Hps6, Stag2, Zfyve26, Galnt11, C2cd5, Fdps, Ift25, Slc7a11, Ptdss2, Nol10,
LOC134484068, Slc25a10, Lrrn3, Arhgap6, LOC100912041, Dhdds, Ddx3x, Adgrv1, Tnfsf12, Hykk, Dnajb4, Pabpc1l2a, Dhx30, Hnrnpdl, Sowahb, Slc13a4, Tnk2, Sys1, Api5, Edem1, Tbrg4, C5h1orf210, Ldhb, Wasf1, Stx2,
Hrk, Nifk, Zfp608, Ccdc120, Gck, Slc7a1, Gypc, Xrcc6, Ndufaf4, Larp1, Taf5, Nudt4, Cxcl10, Ube2d1, Plekha4, Prss23, Cebpd, Cep152, Hes6, Tmem204, Slc20a1, Rhob, Tcf7l1, Cyp1a1, Tmcc1,
Mal2, Gtf3c4, Tec, Abcc9, Mtmr12, Eif1-ps3, C15h14orf93, Pyroxd2, Rfx7, Tmco6, Tmem268, Ddx18, Mapre1, Clock, Dstl1, Acy3, Dusp14, Dusp6, Tmem161b, Erc1, Cyp8b1, LOC102551991, Emc6, Ireb2, Lrrc42,
Tet3, Epm2aip1, Alpl, Aopep, Sdad1, Dnajb9, Crebzf, Cdc34, Ppil4, Fastkd2, Acsl1, Nus1, Arhgef19, Srgap2, Efhd1, Wdr43, Lzts3, Atosa, Tatdn2, Slc12a7, Prmt7, Ube2v2, Fam171b, Pofut2, Utp3,
Pitpnb, Foxa2, Mrto4, LOC102546432, Tmem62, Zfp639, Rexo4, Simc1, Uspl1, Mxra8, Nolc1, Srxn1, Ptpn2, Prep, Tyw1, Insig1, Mtmr7, Aebp2, Nr1i3, Pcolce, Mgat4b, Rrp1, H2bc21, Pdlim2, Pdzrn3,
Rnf139, Pde12, Il17ra, Ptpn21, Psma5, Mrpl49, Cyp26a1, Olr59, Gtf2h1, Arhgef26, Hsd17b7, Utp14a, Rcan1, Mafb, Cars2, Topbp1, Rin2, Dnajc2, Plekha5, Pwwp3a, Onecut2, Gsr, Tsc22d3, Prelp, Riok1,
Sod3, L3mbtl3, Cyp26b1, Pik3ap1, Lrrc28, Noc4l, Tnfrsf1b, Satb2, Tat, Dgkd, Ranbp2, LOC102554026, Map7d1, Khdrbs3, Myc, Rcbtb1, Ppat, Dao, Slc35a5, Slc13a5, Nup93, Abcc6, Alg10, Adrm1, Mtfmt,
Acly, Dnmbp, Fbxl6, Cry1, Zwint, Evi5, Tmem17, Eef2k, Caprin2, Gprasp3, Bet1l, Crem, Arhgef37, Cited2, Ndel1, LOC100910558, Lama3, Znhit3, Nsfl1c, Luc7l1, Zfp622, Colec11, Usp36, Aass, Psmc1,
Anks4b, Baz1a, Lmo7, Bmyc, Bmf, Osbpl11, Alyref, Atp11c, Ftsj3, Fmo5, Tcf21, Igsf10, Timm8a1, Eif2b3, Marcks, Tnrc18, Tmem86a, Aff4, Mex3b, Rbms3, Per3, Akr1c3, Flad1, Naa16, Senp2,
Abca1, Slc19a2, Ak4, Rnls, Rabgef1, Pus3, Zfp758, Fam117b, Ddhd2, Nop56, Utp6, Paqr7, Mbnl3, Igip, Kank1, Kif16b, Shf, Mdm2, Rabep1, Rora, Mbnl2, Mcts2, Asl, Slc29a1, Shc1,
Prmt2ip, Senp7, Calcrl, Slc22a30, Rpf2, Exph5, LOC102553917, Abhd6, Ephb4, Slc41a3, Me1, Zfp213, Arrdc3, Zfp780b, Coprs, Iars1, Tmem144, Tyw2, Mybbp1a, Ctdspl, Ech1, Ttc1, Elovl6, Bbs2, Krcc1,
Selenos, Cks1b, Ing1, Ift140, Nedd9, Eeig1, Taf4b, Hectd2, Rab11fip5, Serpine2, Nr3c1, AKR7A5, Phf19, Brix1, Psmd9, Veph1, Utp4, Syncrip, Fam98a, Reln, Mrnip, Cdc42ep3, Slc16a12, Vps37a, Trim26,
Stx17, Huwe1, Amigo2, Cldn3, Trim36, Ets2, Ikbip, Thap3, Afmid, Sebox, H2AW, Nfil3, Bdh2, Shpk, Ceacam1, Csad, Sptan1, Rnf170, Mllt3, Slc1a4, Prpf4b, Tent5a, Cxcl1, Gpt2, Ddx21,
Tmem50b, Gna14, Lrat, Ubxn2a, Foxred1, Klhl5, Dnm1l, Rb1, Abi3bp, Ormdl3, Frmpd4, Cyyr1, Zfp612, Bkgd, Gab1, Prpf3, Ehbp1, Olfml3, Rapgef4, Cwc22, Fbxl4, Ahctf1, Zfp697, Rab30, Jmjd6,
Lin7a, Gne, Bmal1, Corin, Psmc2, Ier2, Vasn, Nfkbiz, Anp32a, Plaur, Ube2g2, Ppl, Fdft1, Sorl1, Sord, Gskip, Limk2, Cstf2t, Dnajc7, LOC102547700, Tubb4b, Igtp, Gpd2, Fxyd6, Cep70,
Fn3k, Mafg, Psmc5, Afp, Dnajb5, Egr2, Nid2, Lrsam1, Zbtb38, Aco2, Atad3a, Mlxipl, C4h2orf68, Fn3krp, Rraga, Sfxn5, Otud6b, Snx10, Stn1, Arvcf, Reps2, Hmgcs1, Sirpa, Dtx4, Aldoa,
Cxcl12, Tmem218, Kiaa0232, Lyst, C1h19orf12, Efna1, Prdm10, Gde1, Nat8, Ltbp1, Pcsk9, Irf1, Dhrs3, Abcb1a, Esrrg, Ppp1r2, Eef1e1, Wwc2, Afg2a, Fmo4, Midn, Kif20b, Chpf2, Mmp2, Epn2,
Itpr1, Wdr12, Atp6v1b2, Chlsn, Sh3yl1, Pomk, Bckdk, Ccdc117, Xiap, Hexim1, Zfp426, Junb, Fabp12, Atxn7l1, Acot12, Slc9a6, Sox6, Tsr1, Tom1l1, Tuba4a, Adgrl2, Adipor2, Slc22a4, Sfi1, Irs2,
Nat8f4, Slc25a38, Sds, Fam120b, Bop1, Rnd1, Efna5, Acot4, Leprot, Polr1a, Myorg, Adcy6, Rassf1, LOC100912602, Chac2, Zfp395, Pamr1, Cdk8, Asb5, Poc1b, Sult1c2a, Ednrb, Nars1, Eva1b, Ufd1,
Lamc1, Csk, Nr1h4, Tgfbr2, Prps1, Gmps, Rtn4rl1, Anapc2, Cyp7a1, Atf4, Wdr75, Peli1, Idi1, Trib1, Twf1, Cipc, Lgalsl, Ctdsp1, Got1, Naa20, Eif3b, Manea, Zcchc24, Creb3, Chek1,
Mt2, Acat2, Dot1l, Cnot6l, Pnrc1, Tmem150a, G3bp1, Fnip2, Cadm1, Pold3, Cgn, Ercc8, Polr1e, Rwdd3, Rnf217, Klrg1, Ccn2, Dact2, Nol8, Hspb8, LOC102554630, Tacc2, Por, LOC102551251, Bltp3a,
Ramp1, Emid1, Mgll, Ssh3, Tomm20, U2af1, Ppp4r3a, Insig2, Angptl6, Zbtb44, Zbtb18, Kif21a, Spryd7, Glt8d1, Fpgs, Pprc1, Zdhhc23, Crls1, Eif1ad, Nufip2, Eif2b4, Bbs5, Il7, Gnl2, Steap4,
Zfp143, Xylb, Cd163, Lrig3, Nufip1, Ccdc86, Gpr108, Psmc4, Nnmt, Erbb3, Drgx, Nfyb, Etnk2, Utp15, Asf1a, Chdh, Zeb2, Zdhhc7, Id2, Alg2, Ankrd27, Cdk1, Tgif1, Psmg2, Hycc2,
Cdc42ep1, Rgs3, Chd1l, Col14a1, Mcl1, Akap11, Hspa13, Dnajc12, Minpp1, Edrf1, Trim47, Cdip1, Nmral1, Zmym6, Myl9, Abhd5, Ttc3, Ctps1, Rars1, Mmgt2, Cutal, Fndc3a, Gmfb, Zfp467, Fam216a,
Smap1, Bud23, Adnp, Shisa3, Tubb2a, Znrf1, Mrps2, Ncdn, Syne2, Nr1h3, Gart, Akr1c1, Agpat3, Arhgap11a, Mapk9, Lpin2, Afg3l2, Fmo3, Ppp1r10, Slc2a5, Gch1, Cidec, Enc1, Inhba, B3gnt2,
Upf2, Eaf1, Heatr3, Oaz2, Gtpbp4, Plekhh1, Ppp1r15b, C13h1orf115, Ube2f, Irf6, Shroom2, Irx1, Apbb3, Gadd45b, LOC501038, B3galt4, Tbc1d15, Cnot9, Dnal1, Pno1, Nr3c2, Pcgf6, Igfbp3, Cdc23, Ppm1k,
Atp1b1, Aifm2, Prkag2, Mia3, Rpusd3, Rabgap1l, Zfp655, Fam13a, Herpud1, Abhd15, Lurap1l, Samd4b, Eif1a, Cobl, Ctsl, Agtrap, Arhgap24, Sh3bp5, Phtf2, Ap1s3, Pmepa1, St3gal1, Gucy1a1, Polr3d, Rdx,
Dennd2a, Epb41l5, Gyg1, Poglut3, Apobec1, Syne1, Hes1, Acmsd, Il15, Krt18, Zfpm1, Tcerg1, Ddx3x-ps1, Cdc37l1, Rai14, Mvd, Adh4, Smoc1, Fndc3b, Rps13, Zfp672, Mxi1, Plekhb1, Sox4, Mrpl47,
Peli2, Klhl42, Ddb2, Rtp3, Wwc1, L3hypdh, Adra1b, R3hdm2, Tsku, Macrod2, Zfand2a, Scyl3, Nudt2, Btaf1, Hdac11, Ikzf5, Col1a2, Mtap, Carhsp1, Slc26a1, Fem1c, Tasor2, Zfyve21, Ppp1r21, Pak1ip1,
Polr1f, Irgm2, Tfrc, Ppargc1a, Poteml2, Cep76, Aspg, Ivns1abp, Sgk1, Ppp2r5a, Gucy1b1, Large1, Pptc7, Ext1, Fam89a, Eif1b, Spidr, Rnd3, LOC102555400, Tank, Cct8, Nop58, Sesn1, Rreb1, Riox1,
LOC102550246, Mindy3, Eprs1, Tmem185b, Cish, Aimp2, Inhbe, Plekhg5, Rfc1, Slco2a1, Igf2bp3, Phlda3, Cltb, Sdc4, Sephs1, Angptl4, Gpr155, Bambi, Nfkbib, Otud1, Plgrkt, Trub1, Lims2, Maged2, Pex11a,
Pde6d, Phlpp1, Slc25a15, Greb1l, Aurka, Dpysl2, Ccng2, Itgb5, Abhd13, Nt5e, Ift81, Eif4e3, Gpd1l, Hdc, Tubb6, Get1, Arpp19, Foxh1, Zmat1, Unkl, Slc22a8, Cyp1a2, LOC102547242, Galm, Wsb1,
Itga7, Klf6, Klf4, Rab40b, Irak3, Gar1, Mamdc2, Tbc1d14, Rell1, Yars1, Ell2, Atrn, Fkbp5, Fmo1, Slc16a6, Zfp770, Impact, Alkbh1, Ptprd, Slc1a2, Proser2, Eppk1, Hars1, Rufy3, Plxnd1,
Map3k4, Homer1, Aldh3a2, Usp14, Iftap, LOC102550606, Rasd1, Bdh1, Mafk, Msh3, Smlr1, Pced1b, Tnfaip8l1, Pxylp1, Ppfibp2, Ghrl, Oxld1, Pde4b
